Gene set: GIMAP4
Species: Homo sapiens
Database: Harmonizome dataset LINCS L1000 CMAP CRISPR Knockout Consensus Signatures
Description: GTPase, IMAP family member 4. This gene encodes a protein belonging to the GTP-binding superfamily and to the immuno-associated nucleotide (IAN) subfamily of nucleotide-binding proteins. The encoded protein of this gene may be negatively regulated by T-cell acute lymphocytic leukemia 1 (TAL1). In humans, the IAN subfamily genes are located in a cluster at 7q36.1. [provided by RefSeq, Jul 2008] (NCBI Entrez Gene Database, 55303)
Link: https://ncbi.nlm.nih.gov/gene/55303
Set type: gene perturbation
Association: gene-gene associations by differential expression of gene A following perturbation of gene B
Measurement: gene expression by L1000 assay

Increased expression (248):
DNAJA3, CXCL9, CADM1, SORD, SLC39A14, LRIG1, ZNF512B, MAGEA3, PLXNC1, TNS3, NOTCH2, ZMIZ1, RAD23B, SLC39A8, SORL1, ELP1, GBP1, PRC1, PHACTR2, CD302, ALB, MAFB, BASP1, YTHDF1, APLP2,
ICMT, DPYD, CCNB1, TENT5A, GGH, SLC25A15, PTGER4, CXCL10, MFHAS1, SLC20A1, ADARB1, PTDSS1, MCCC2, CCL2, C1QB, PCDH17, TMEM97, SKP2, NACC2, KANK1, GRIA2, SERPING1, KIF20A, IRS1, NRN1,
HSD17B6, CYP2C8, CDIPT, HHEX, ADGRA3, FABP4, NAV2, TGOLN2, DPYSL3, GLDC, ANPEP, TCTA, XYLT1, CD163, RNPS1, XPO7, FRY, CPA3, MS4A4A, NPY1R, MAP7, GARS1, ADCY9, SH3BGRL, TBC1D4,
EPB41L4B, PMP22, MPRIP, HGSNAT, TPSAB1, GNAQ, EMP2, IGFBP4, KPNB1, ITIH3, MRTFB, MAOB, LEPR, TAF4, CDC7, SMARCA1, CD93, TFPI, HMGCS2, RRAGA, LMO3, HMGN3, FZD6, OLFM1, SCGB1D2,
POSTN, TRAF3, VAMP1, HSD17B11, ANKRD27, SRSF1, NECTIN3, ERG, SMC2, SAMSN1, CHPT1, DYNLL1, TGM2, CADPS2, GIMAP6, C1QA, SLC46A3, CPD, SRD5A1, ARB2A, SOX11, NMU, FKBP4, ATP6V1B2, TEX261,
PDE8B, NNT, PIGB, SMARCA2, LAMC1, CYBRD1, CLPX, NOAZFP, SPG21, PANK3, ASPM, FUCA1, GATA2, CPVL, SERPINE2, CPS1, TM2D3, C4BPA, PSIP1, PPL, MTUS1, ANKRD17, CCL19, SDC2, C1RL,
TSFM, PBK, CLGN, RAI14, PFAS, SACS, APOB, TSPAN7, LAPTM4B, TUBGCP3, SRPRA, RUNX3, NDFIP1, EPAS1, ZIC1, GNAS, SEC14L1, CSGALNACT1, SLC25A13, KCTD3, TASOR2, TFEC, KPNA3, TSC2, CPB1,
FAM193A, LCMT2, STAT1, SYCP2, GTF2I, MICAL2, GNG10, MET, SLC6A6, ENTPD4, MBNL1, GPI, LMO2, FKBP5, TENT4A, UBP1, CXCL14, IDO1, TGFBI, FAM120A, TM4SF1, CPB2, GALNT10, RERE, HERC2,
ARNT2, SLC26A2, SH3BP4, ANKS1A, CRTC3, AQP1, LSM5, LAMP1, TM2D1, CREBBP, SCARB2, PLS3, DMD, ENPP1, APOC3, PCBP1, ANKRD10, RC3H2, UCHL5, KIF18B, RIPOR2, DPY19L4, MRPS30, SLTM, DPF2,
HNRNPR, ZBTB16, CBX5, USP7, DROSHA, ERLIN1, RCL1, SEPHS2, TMEM131, LUM, HDAC4, FGG, ATP1A1, EHBP1, SLCO2B1, GATM, CSF2RB, SQLE, SLC2A2, CPE, SLC38A4, GASK1B, CCDC92

Decreased expression (250):
LCN2, CXCL8, TUBB2A, BAMBI, IFITM1, ATF3, INAVA, KLF6, DDIT3, TNNT1, TSPAN1, IFI27, HBEGF, CRYAB, PPP1R15A, MDK, IFI6, MX1, RPS4Y1, CLDN7, SRC, CGRRF1, UCHL1, MMP1, G0S2,
ELF3, PDZK1IP1, KRT19, EDN1, PLAAT3, DDIT4, COCH, MMP10, ADM, CDC42, CCL20, UPP1, DKK1, CXCL2, ISG15, NPIPB3, RTN2, S100P, NVL, FXYD2, HOMER3, SPINK1, HSPB1, OAS1, DEFB1,
TMC5, CXCL3, BPHL, TUBA1A, INHBA, SNCA, IVNS1ABP, IRF7, IER3, LTB, DNTT, DNAJB9, BLNK, MNAT1, VEGFA, MAFF, CNTN1, LTF, GABRP, SLC4A1, NR1H2, TRIB3, USP18, BPGM, ID3,
MME, MLF1, GUK1, PLIN3, AMIGO2, IFITM2, EFEMP1, CXCL1, TNFAIP3, ATF4, ITM2C, SERPINB2, NDRG1, PSAP, CLEC11A, IFIT1, ERP29, PLAUR, AKIRIN1, EEF1D, RAB11FIP1, SLC6A8, MUC2, APOBEC3G, E2F2,
DUSP5, CD9, MAL, BIN1, MYBPC1, CCDC85B, ISG20, EPCAM, CDKN1A, RAB40B, LGALS4, TNNC2, RELB, MTMR11, GSTZ1, PMEPA1, CSNK1E, CXADR, EZR, RPL36, MSMB, SERPINB6, PTHLH, MYL1, ACTA1,
TNFSF10, H2AC25, MYL11, TESC, FERMT1, PLAT, JPT1, SLC4A4, LRRN3, IFITM3, RPS9, ECM1, OASL, F2RL1, RPS14P3, COPE, ASNS, KLK6, IFRD1, BIK, PDE9A, SLC12A2, UBE2L6, PMAIP1, ZNF3,
TBX2, SLN, PRKAR2B, THBS1, IL1A, MUC5AC, YPEL5, MUC13, MUC5B, DKK3, CRELD2, NNAT, DHRS9, MZB1, ATP8B1, DHRS3, ZNF195, GTF2H3, TARP, MRPS16, REG1A, SMARCD2, ACTA2, SLC16A3, BLVRB,
CD52, TXNIP, COX7A2L, EIF4EBP1, BUD31, MYRF, CA2, MCAM, EPS8L2, RIOK3, HBD, PCSK1N, TMEM63A, ATP10B, DIPK1A, FCGBP, LIPE, SERPINB8, CLDN8, CFAP298, ZNF331, PADI2, S100A14, GPX1, MAGEH1,
NUDT4, RNH1, ADIPOQ, CDC20, ADD3, NAMPT, NDUFB7, CREB3L1, RPS5, ZNF394, BMP2, CYB561, SOX4, VIM, CEACAM5, SSR4, GYPC, AKAP12, SH3TC1, YBX3, CKM, RCBTB2, SLC2A3, CD1B, TCL1A,
BSG, MVP, PSMD13, CACNA1A, GIPC1, IFI35, SIT1, GSTT1, PGGHG, RIPK4, CXCL5, FOSL2, ETHE1, EPS8L1, CLDN4, MB, DNAJB1, LGALS3, TKTL1, POLE2, CYP1A1, PUF60, SEMA3B, NOP53, ATP1A2
